Anastrozole_NCI-H1792
Homo sapiens, Harmonizome dataset Tahoe Therapeutics Tahoe 100M Perturbation Atlas

Anastrozole perturbation in NCI-H1792 cell line (Tahoe Therapeutics)

Set type: drug perturbation
Association: gene-drug perturbation associations by differential expression of gene following drug perturbation
Measurement: gene expression by RNA-seq

Increased expression (100):
AKAP12, FN1, ITPR1, ABTB2, CAMK1D, GRB10, NHS, ITGA2, CD44, MAGI2, HMGA2, VIM, HIVEP2, MAP4K4, CDH13, PITPNC1, MYH9, PKM, SDK1, EXT1, ANGPTL4, PLOD2, ASPH, AADAC, AGAP1,
MACF1, NAV2, TIMP1, SEPTIN9, DST, GAPDH, PALM2AKAP2, LOX, ZSWIM6, ABL2, GFPT2, PPP1R15A, MYO10, PHLDA1, MAML3, PSD3, NAV1, DCBLD2, SQSTM1, RAI14, CA12, MYC, LRRFIP1, PMEPA1, B2M,
LHFPL2, PLIN2, ECE1, MTSS1, NCOR2, LRMDA, BNIP3L, ATP2B1, LOXL2, AHNAK, IFI44L, ENO1, WLS, SERPINE2, IFI6, SFTPA2, KTN1, PYGL, IRAK2, ATXN1, EDIL3, TMSB4X, INTS6, PCBP2, HSP90AA1,
PLEC, RNF213, LAMC1, SYT1, PRSS23, ERRFI1, PDGFA, SOD2, ADAMTS14, GBE1, NFATC2, PDLIM5, SAMD9, PRKCA, PARP14, APLP2, EIF2AK2, MBNL1, EFNA5, RASAL2, TGFB1, NTN4, CLIC4, FNDC3B, GPATCH2L

Decreased expression (100):
- NAMPT (nicotinamide phosphoribosyltransferase)
- HSPA5 (heat shock protein family A (Hsp70) member 5)
- HSP90B1 (heat shock protein 90 beta family member 1)
- GOLGA4 (golgin A4)
- RBM39 (RNA binding motif protein 39)
- HIF1A (hypoxia inducible factor 1 subunit alpha)
- CSGALNACT1 (chondroitin sulfate N-acetylgalactosaminyltransferase 1)
- RBMS3 (RNA binding motif single stranded interacting protein 3)
- OSMR (oncostatin M receptor)
- NPC1 (NPC intracellular cholesterol transporter 1)
- OGA (O-GlcNAcase)
- CD55 (CD55 molecule (Cromer blood group))
- KMT2C (lysine methyltransferase 2C)
- NCOA7 (nuclear receptor coactivator 7)
- KDM3A (lysine demethylase 3A)
- RICTOR (RPTOR independent companion of MTOR complex 2)
- ZMYND8 (zinc finger MYND-type containing 8)
- CNOT2 (CCR4-NOT transcription complex subunit 2)
- PDE4D (phosphodiesterase 4D)
- KDM2A (lysine demethylase 2A)
- USP34 (ubiquitin specific peptidase 34)
- PID1 (phosphotyrosine interaction domain containing 1)
- SRP54 (signal recognition particle 54)
- MON2 (MON2 regulator of endosome-to-Golgi trafficking)
- DLG1 (discs large MAGUK scaffold protein 1)
- PIK3C2A (phosphatidylinositol-4-phosphate 3-kinase catalytic subunit type 2 alpha)
- LMAN1 (lectin, mannose binding 1)
- GCC2 (GRIP and coiled-coil domain containing 2)
- FAM13A (family with sequence similarity 13 member A)
- COG5 (component of oligomeric golgi complex 5)
- ZNF292 (zinc finger protein 292)
- USP3 (ubiquitin specific peptidase 3)
- BIRC6 (baculoviral IAP repeat containing 6)
- ELL2 (elongation factor for RNA polymerase II 2)
- PTGS2 (prostaglandin-endoperoxide synthase 2)
- TAF1D (TATA-box binding protein associated factor, RNA polymerase I subunit D)
- BASP1 (brain abundant membrane attached signal protein 1)
- CTNND1 (catenin delta 1)
- LRRC49 (leucine rich repeat containing 49)
- MAP3K2 (mitogen-activated protein kinase kinase kinase 2)
- SPRED2 (sprouty related EVH1 domain containing 2)
- FUT8 (fucosyltransferase 8)
- MIS18BP1 (MIS18 binding protein 1)
- DNAJC1 (DnaJ heat shock protein family (Hsp40) member C1)
- VRK2 (VRK serine/threonine kinase 2)
- AP3B1 (adaptor related protein complex 3 subunit beta 1)
- WSB1 (WD repeat and SOCS box containing 1)
- RUNX2 (RUNX family transcription factor 2)
- FRMD5 (FERM domain containing 5)
- MARCHF6 (membrane associated ring-CH-type finger 6)
- RNF149 (ring finger protein 149)
- STRN3 (striatin 3)
- NBAS (NBAS subunit of NRZ tethering complex)
- PTPRR (protein tyrosine phosphatase receptor type R)
- UGCG (UDP-glucose ceramide glucosyltransferase)
- GPRC5A (G protein-coupled receptor class C group 5 member A)
- SEC23A (SEC23 homolog A, COPII component)
- ZCCHC7 (zinc finger CCHC-type containing 7)
- ZBTB20 (zinc finger and BTB domain containing 20)
- ZFC3H1 (zinc finger C3H1-type containing)
- METTL15 (methyltransferase 15, mitochondrial 12S rRNA N4-cytidine)
- AKAP9 (A-kinase anchoring protein 9)
- MORF4L2 (mortality factor 4 like 2)
- P4HB (prolyl 4-hydroxylase subunit beta)
- POU2F1 (POU class 2 homeobox 1)
- TRPC4AP (transient receptor potential cation channel subfamily C member 4 associated protein)
- CANX (calnexin)
- LCORL (ligand dependent nuclear receptor corepressor like)
- TTLL10 (tubulin tyrosine ligase like 10)
- WDPCP (WD repeat containing planar cell polarity effector)
- COL12A1 (collagen type XII alpha 1 chain)
- COPB1 (coat protein complex I subunit beta 1)
- TMEM263 (transmembrane protein 263)
- PCNX1 (pecanex 1)
- WDR45B (WD repeat domain 45B)
- MINDY2 (MINDY lysine 48 deubiquitinase 2)
- FBXL13 (F-box and leucine rich repeat protein 13)
- DENND4A (DENN domain containing 4A)
- GARS1 (glycyl-tRNA synthetase 1)
- TFPI (tissue factor pathway inhibitor)
- NPEPPS (aminopeptidase puromycin sensitive)
- RNF145 (ring finger protein 145)
- TBC1D15 (TBC1 domain family member 15)
- CDK17 (cyclin dependent kinase 17)
- ACBD3 (acyl-CoA binding domain containing 3)
- CEP95 (centrosomal protein 95)
- CENPE (centromere protein E)
- MAP3K5 (mitogen-activated protein kinase kinase kinase 5)
- AFTPH (aftiphilin)
- CAPZA1 (capping actin protein of muscle Z-line subunit alpha 1)
- GFPT1 (glutamine--fructose-6-phosphate transaminase 1)
- NGLY1 (N-glycanase 1)
- SBF2 (SET binding factor 2)
- TM9SF3 (transmembrane 9 superfamily member 3)
- BRAF (B-Raf proto-oncogene, serine/threonine kinase)
- ARF4 (ARF GTPase 4)
- THOC2 (THO complex subunit 2)
- SUCO (SUN domain containing ossification factor)
- COPA (coat protein complex I subunit alpha)
- RB1CC1 (RB1 inducible coiled-coil 1)
